# Genes Up-Regulated By 1.0 Mg/Kg PDE10A Inhibitor In Cortex Of HdhQ175 Mice GSE89505

Organism: Homo sapiens
Source: Enrichr library HDSigDB Human 2021
Set type: gene signatures collected for Huntington's disease research
Resource: https://www.hdinhd.org/

Genes (49):
AOAH, BDH2, BST1, CCER1, CD1D, DEPP1, DMBX1, EFCAB10, GCHFR, GUCY1A2, H2AC4, H2AC8, HAO1, HJV, IL1RN, ITK, KCTD16, LEFTY1, LEFTY2, LNPEP, LSM7, MNDA, MNS1, MPLKIP, MS4A4A,
MS4A4E, MTFR2, NAT1, NAT2, OR51E1, PYHIN1, RD3L, SHCBP1, SIX1, SLC28A1, SLC3A1, SLC6A16, SLN, SPATA45, TCFL5, THEMIS, TICAM2, TNNI2, TRAV8-1, TRAV8-3, TRIM63, TRIML2, UBASH3A, XKR4

Study: GSE89505
